Organism: Homo sapiens
Source: Enrichr library L1000 Kinase and GPCR Perturbations
Set type: genes differentially expressed after knockdown, knockout, mutation or overexpression of the named gene
Resource: https://clue.io/

Up-regulated or higher (300):
AAK1, ABCA1, ABL2, ACKR2, ACKR5, ACTL7A, ACVR1B, ADAMTS8, AFDN, AGRP, AMBP, APOE, APOOL, AQR, ARHGEF15, ASIC2, ASIP, ATPAF2, AVPR1A, AVPR1B, B3GALT5, BAZ2B, BMP2K, BOK, BTRC,
C1orf50, C2CD3, C3orf36, C5AR2, C8orf44, CA8, CALML3, CAPG, CCDC82, CCDC85C, CCIN, CCL13, CD209, CDADC1, CDC42EP2, CDKL3, CDKL5, CHAT, CHPF2, CHRNB3, CLCNKB, CLOCK, CNOT4, CPTP, CRYBB1,
CRYBG2, CRYGD, CSF1, CSF2, CST8, CTIF, CUEDC1, CYP19A1, CYP26A1, DAB2, DAGLA, DCAF4, DCTN1, DDX19A, DENND6B, DHRS12, DICER1, DIPK2B, DLGAP1, DNAJC16, DOCK9, DRD3, EDA, EFNB1, ELF4,
EMC1, EMX1, ERC1, ERICH1, ETV3, FAM149B1, FAM204A, FAM20B, FCGR1A, FGF20, FGF3, FIG4, FLJ11292, FLJ13224, FLT1, FNDC3A, FOLR2, FOLR3, FOXA2, FOXI1, FSTL4, GABRB2, GABRG3, GAS8-AS1, GJA4,
GOLGB1, GON4L, GPR12, GPR4, GPR50, GRIA1, GRM8, GUCY1A2, GUCY2D, H3C12, H6PD, HES2, HIF3A, HLA-DOA, HPS1, HSPA12A, HUS1, IFNA6, IGF2BP2, IL27RA, INPP5B, IQSEC2, IQSEC3, ITPR2, ITSN2,
JAK3, KCNA2, KCNJ9, KIR2DS4, KLHL1, KLHL35, KRT37, KRT38, LAMA1, LAMA2, LILRA5, LILRB5, LINC00474, LINC01963, LOC100130741, LOC100131298, LOC100131532, LOC100507164, LOC145678, LOC730227, LOXL2, LPCAT4, LRRC3, LRRK1, MARK2,
MBD5, MC3R, MCF2, MEAK7, MECP2, MED12, MFAP3L, MIER2, MINAR1, MIP, MKRN3, MMP26, MOCS3, MPZL1, MSI1, MSR1, MSX2, MT4, MTMR8, MTSS1, MYBBP1A, MYCN, NDOR1, NDST2, NEUROD2,
NFATC1, NPY2R, NR5A1, NRIP2, ODAD2, OR2B2, OR2F1, OR2J2, OR7C1, OTOF, OTUD4, PACC1, PACS1, PAFAH1B2, PDCD11, PDE1C, PDGFB, PFN1, PINK1, PKNOX2, PLA2G2E, PLAC4, PLEKHG3, PLSCR2, PLXNB2,
PPARD, PPIEL, PRDM13, PRELID3A, PRKAG2, PSG1, PSG2, PSG3, PSG4, PSG7, PTCH2, PVT1, QTMAN, R3HDM1, RAB3GAP2, RAB40A, RAB6B, RAB7A, RERE, RFX3, RGS6, RIMS2, RIN3, RIPOR1, RORB,
RPAP1, RPL37, RPS6, RRAGB, RREB1, RRH, RUBCN, RXFP3, SARDH, SCAI, SEZ6L, SH2D3C, SIK2, SIM1, SIN3B, SLC14A2, SLC25A30, SLC25A42, SLC4A5, SLC6A5, SLC7A4, SLC7A5, SLCO2A1, SOCS1, SPIN2A,
SRP14, SSX7, ST3GAL2, STX6, SUGP1, SUPT20H, SYNGR4, SYT12, SYT13, SZT2, TACR1, TAPT1, TAS2R13, TAS2R7, TCL6, TEC, TECPR2, TEX41, THPO, TM2D1, TMC7, TMEM143, TNXB, TPP2, TRAF3IP2,
TRBC2, TRPM6, TTLL5, TUBGCP4, UBE2L6, UBE3A, URB1, UROD, VAC14, VPS13D, VPS53, WDFY3, WNT11, WNT8B, WRNIP1, WSCD2, YEATS2, ZC4H2, ZFYVE26, ZIC4, ZKSCAN3, ZNF154, ZNF224, ZNRF4, ZRSR2

Down-regulated or lower (300):
DHX58, PAOX, TOP2A, TEDAR, MAPK1, NKX3-2, AUNIP, ELK4, E2F1, ANKHD1, HJURP, TRPM8, PIERCE1, TUBB7P, DHX30, RAF1, SNPH, PPP2R5D, TRMU, CCDC40, IL2, TMEM209, UBAP1, POLR2D, UBE2C,
HMGXB4, XRCC3, RXRB, KIR2DS2, ZFP37, CEP41, RECQL4, PPP5C, C1orf159, CCDC33, PIN1P1, LRRC14, BORA, ZMYND10, TDP1, IGH, TREX1, KIF4A, TCAF1, BUB1, CHRNA6, LOC81691, LRRC37BP1, KIR2DS5, RPL7,
POLR3F, DLX4, RGR, GLE1, NRF1, CHTOP, ADISSP, ZNF384, NELFB, BRCA1, GRTP1, CD300C, KRT19P2, MPP2, ZNF174, FANCG, ABCG4, LILRA1, CDC25C, MNX1, CEP72, ZBTB5, CIC, KBTBD4, CDC25B,
KIR2DL1, CDK10, PRKCG, C14ORF56, DHX29, CEMP1, LILRA6, INCENP, PMS2P3, TOP3B, IGHA1, CYCS, TROAP, RBBP9, TRMO, ENTPD2, PKMYT1, GMEB1, LPAL2, AGFG2, ZBTB7C, GPR63, TRAIP, HROB, CUZD1,
DDO, SPEF1, SLITRK2, TPX2, AGAP2, ESPL1, MMP20, OAZ1, AOC2, KLHL22, CT62, EIF2AK2, GEMIN4, OPRL1, MAPK8IP1, TEX13A, IARS2, PCNA, KIF2C, KRI1, ORC6, IKZF4, UCP3, MKRN7P, CDKN2D,
MMP16, IPO8, TIMELESS, NFKBIB, DGKQ, FAM66D, CHAF1A, GALR2, FOXM1, ISG20L2, PIGO, SAP30, KIR3DL1, CDK1, IZUMO4, STIL, PLK4, KIF20B, NEK2, KIFC1, BAIAP3, SPAG8, CENPF, FANCC, IL37,
NCAPG2, NCAPH2, POLDIP3, NECTIN1, LILRA2, ARMC7, RSPH14, KCNQ4, HTR5A, AKAP4, AMOT, MEF2D, LIN7B, TOP3A, HOXC11, ZFX, CNOT9, KIF24, AZGP1P1, MTA2, ICMT, ZSCAN12, TADA3, ASIC1, HTR1D,
TNP1, GUCA1B, ITPK1, HIRIP3, NACA2, DDX28, NFX1, FANCA, ADGRB1, SMAD9, ZFP64, MSH6, FNDC8, POU3F4, TCP11, H2AX, RPL30, BRCA2, RECQL5, CSNK1G1, FRMD8, LMX1B, FASLG, RHBDD3, MVK,
ZNF8, GTSE1, MKRN2, SYT5, MLL4, ERI2, NYX, HOXD13, COX10, ANKS1B, SMC2, USP2, TMPO, TBC1D29P, RCAN3, SKP2, NOCT, OR5I1, SIGLEC7, VRK1, TRIM17, HCG26, ANXA2, CCT8, TOMM40,
RPSA, ANP32CP, MXD3, P2RY1, KIF11, KRT3, RAD51, HTR6, PAX9, RAB40C, CDK5R2, PASK, FOXN2, DEF6, KCNA4, FUT5, CCHCR1, ATF7IP, MYH15, CENPO, KDM4D, PAGR1, TSSK1B, BIRC5, S100G,
FBXO41, DSCC1, EFCAB11, KIF22, CCNA2, BLTP3B, CRACDL, DCAF15, CDT1, MIR9-1HG, FGF6, RANGAP1, GIPR, KLHL7, TONSL, NEIL3, KIF15, CFAP69, ANKMY1, PXN, MAP7D3, RPLP0, CENPM, CPNE6, NCLN,
RBL1, PCDHGC3, TAFAZZIN, OCLM, TFAP4, IRGC, APAF1, SSTR1, MKI67, FZR1, ERBB3, GPR135, MIA2, CRHR2, CDCA3, CHAF1B, CAPN11, HMMR, ARK2N, BICRAL, PCDHGA11, KCNJ14, NCS1, ADGRB2, CSPG5

Gene list: TTK knockdown 96h A549
